# CRCGN013_HEPG2_24H:J17

Organism: Homo sapiens
Source: Harmonizome dataset Carcinogenome Chemical Perturbation Carcinogenicity Signatures
Set type: small molecule perturbation
Association: gene-small molecule perturbation associations by differential expression of gene following small molecule perturbation
Measurement: gene expression by L1000 assay

DMSO perturbation at 24 h in HEPG2 (Carcinogenome)

Increased expression (17):
CHN1 DYNLT3 RPP38 LCN2 UBQLN2 NR1H2 TREM1 DNMT3A HERC6 MYLK CARMIL1 CDPF1 E2F2 RRS1 RAB11FIP1 EVL MAPKAPK5

Decreased expression (15):
- HSD17B11 (hydroxysteroid 17-beta dehydrogenase 11)
- KDM3A (lysine demethylase 3A)
- CNDP2 (carnosine dipeptidase 2)
- TM9SF3 (transmembrane 9 superfamily member 3)
- LOC124907782 (dual specificity protein phosphatase 22)
- OXA1L (OXA1L mitochondrial inner membrane insertase)
- ST6GALNAC2 (ST6 N-acetylgalactosaminide alpha-2,6-sialyltransferase 2)
- ADI1 (acireductone dioxygenase 1)
- EIF5 (eukaryotic translation initiation factor 5)
- PCNA (proliferating cell nuclear antigen)
- GDPD5 (glycerophosphodiester phosphodiesterase domain containing 5)
- MED23 (mediator complex subunit 23)
- ETS1 (ETS proto-oncogene 1, transcription factor)
- CD320 (CD320 molecule)
- SNX11 (sorting nexin 11)
